# KIAA0319L

Organism: Homo sapiens
Source: CM4AI KOLF21J CRISPRi Gene Perturbation Atlas, Harmonizome

Up-regulated genes (225):
THPO NUTM2B RBP4 CIMIP5 FMOD SCIN BHMT2 GYPE C15orf40 CNTN4 CCNA1 HSD3B7 GTSE1 H1-6 ABCA9 IP6K3 KIAA1671 TCEA3 CFAP47 UFSP2 ECEL1 C17orf113 SPEGNB TRPC5OS CD86
CYP3A43 NLRP5 PPP1R14C YBX2 SRI ADAM15 NIPAL4 TUBA3D PRSS33 OTOP2 SIGLEC7 CALD1 CFAP276 TIE1 SSR3 YES1 GNPDA1 C2orf78 CBLN3 JAML UPK1B MAG GTSF1 ZMYND10 HPS6
UBXN2B TAS2R46 CDKN1C GH1 GSG1L2 SCML4 MPEG1 DAND5 BTC VNN2 ITGAD TSC2 RSF1 TRPV6 BABAM2 ADRB2 TEAD1 ADAMTSL1 MT1A GPR35 ESD RNF144B MFSD6L SMPD1 CSF1R
NPAP1 DNAH12 TFAP2A KIDINS220 CNPY1 GRAP2 ATL1 PAGE2B P2RX3 CHRNG SOSTDC1 MYO18B APBB2 CXorf58 CDC20B OR13G1 C13orf46 CLEC2A PRRT1B ALDH8A1 LYPD5 TRIM50 NTRK1 GMFG APBB1IP
FAM240A SLC28A2 TEX12 ANKRD33 PIK3R6 MPP4 SLC5A7 CLCNKA TREH SPRYD4 VAT1 ARSI PGBD5 SPATA22 TLCD1 LRRC32 SLC6A7 CDHR5 FAM181B LRRD1 BAD TAGAP SPAG6 SIGMAR1 CFHR3
NYX XRN2 KCNK13 GLYAT ABCG4 S1PR5 RNASE6 OXER1 MAB21L3 PCSK9 CRYBB3 PCDH12 VCX2 AGXT2 CCDC170 SACK1A KRT17 CPHXL PKDREJ APOL3 OR2B6 SPMIP3 PCDHGA2 SEC24A CAMK2A
TASOR ST3GAL4 ABCB4 SLCO2B1 GARIN1A PNLDC1 ATP13A4 TEX48 EPHA10 MSANTD5 PLA2G4E FIGNL2 CCDC33 PCDH8 LMX1B PABPC1L2A GPR146 SLC6A4 KLK11 F11 MRGPRE ZCCHC3 GFM2 HNRNPC PCDHGB4
PHACTR3 ZBTB7C CDK16 AK4 CFH LCN2 MXRA5 LDHC EBF4 TF CARD6 RNGTT ADAD1 TMEM126A SPDEF AMER3 ASIC3 WFDC8 TEDC1 CAPSL SLCO1A2 C7orf57 CSAG3 GPR26 PPP1R3A
COL13A1 FGF9 MB GPBAR1 KCNK15 ACSL3 IL1RN IRF5 EBLN1 EXOC1L GOLGA8N LOC102724877 CLCN1 CRYBB2 CTXND1 GCOM1 CFAP206 PPM1G PCDHGA3 ALDH3B1 KCND3 KAZN ARMC12 P2RX1 TRIM77
